# BRD-K05649647_-666_MCF7_6.0_h_20.0_um

Organism: Homo sapiens
Source: Harmonizome dataset LINCS L1000 CMAP Signatures of Differentially Expressed Genes for Small Molecules
Set type: small molecule perturbation
Association: gene-small molecule associations by differential expression of gene following small molecule perturbation
Measurement: gene expression by L1000 assay

Increased expression (111):
- HYOU1 (hypoxia up-regulated 1)
- GORASP2 (golgi reassembly stacking protein 2)
- HSPA5 (heat shock protein family A (Hsp70) member 5)
- TMEM158 (transmembrane protein 158)
- TMED2 (transmembrane p24 trafficking protein 2)
- KDELR2 (KDEL endoplasmic reticulum protein retention receptor 2)
- CKAP4 (cytoskeleton associated protein 4)
- S100A12 (S100 calcium binding protein A12)
- ARFGAP3 (ARF GTPase activating protein 3)
- PDIA4 (protein disulfide isomerase family A member 4)
- PRUNE2 (prune homolog 2 with BCH domain)
- ARHGAP29 (Rho GTPase activating protein 29)
- SEC23B (SEC23 homolog B, COPII component)
- RAD9A (RAD9 checkpoint clamp component A)
- IGFBP5 (insulin like growth factor binding protein 5)
- MAGT1 (magnesium transporter 1)
- ARL1 (ARF like GTPase 1)
- CANX (calnexin)
- NFIL3 (nuclear factor, interleukin 3 regulated)
- FNDC3B (fibronectin type III domain containing 3B)
- CDK2AP2 (cyclin dependent kinase 2 associated protein 2)
- DES (desmin)
- VCAN (versican)
- DNAJB9 (DnaJ heat shock protein family (Hsp40) member B9)
- ARF4 (ARF GTPase 4)
- FBN2 (fibrillin 2)
- DNAJC10 (DnaJ heat shock protein family (Hsp40) member C10)
- HERPUD1 (homocysteine inducible ER protein with ubiquitin like domain 1)
- P4HB (prolyl 4-hydroxylase subunit beta)
- NUPR1 (nuclear protein 1, transcriptional regulator)
- S100A8 (S100 calcium binding protein A8)
- FPR1 (formyl peptide receptor 1)
- TMEM41B (transmembrane protein 41B)
- MT1G (metallothionein 1G)
- SEC61B (SEC61 translocon subunit beta)
- SEC61G (SEC61 translocon subunit gamma)
- MAP1B (microtubule associated protein 1B)
- PRAME (PRAME nuclear receptor transcriptional regulator)
- UAP1 (UDP-N-acetylglucosamine pyrophosphorylase 1)
- VEGFA (vascular endothelial growth factor A)
- CRELD2 (CRELD disulfide isomerase 2)
- SEL1L (SEL1L adaptor subunit of SYVN1 ubiquitin ligase)
- SLC35B1 (solute carrier family 35 member B1)
- HSP90B1 (heat shock protein 90 beta family member 1)
- FICD (FIC domain protein adenylyltransferase)
- GOLGA4 (golgin A4)
- NANS (N-acetylneuraminate synthase)
- SEC63 (SEC63 protein translocation regulator)
- ENC1 (ectodermal-neural cortex 1)
- SERP1 (stress associated endoplasmic reticulum protein 1)
- CEBPG (CCAAT enhancer binding protein gamma)
- SPARC (secreted protein acidic and cysteine rich)
- LOX (lysyl oxidase)
- TUFT1 (tuftelin 1)
- EIF2AK3 (eukaryotic translation initiation factor 2 alpha kinase 3)
- HSPA13 (heat shock protein family A (Hsp70) member 13)
- ASS1 (argininosuccinate synthase 1)
- EREG (epiregulin)
- CREB3L2 (cAMP responsive element binding protein 3 like 2)
- PCK2 (phosphoenolpyruvate carboxykinase 2, mitochondrial)
- RABAC1 (Rab acceptor 1)
- KCTD5 (potassium channel tetramerization domain containing 5)
- DACH1 (dachshund family transcription factor 1)
- TMEM243 (transmembrane protein 243)
- SUCO (SUN domain containing ossification factor)
- MBNL2 (muscleblind like splicing regulator 2)
- WFS1 (wolframin ER transmembrane glycoprotein)
- SEC13 (SEC13 homolog, nuclear pore and COPII component)
- DDIT3 (DNA damage inducible transcript 3)
- TMEM214 (transmembrane protein 214)
- CCNB1IP1 (cyclin B1 interacting protein 1)
- RNASE4 (ribonuclease A family member 4)
- FKBP14 (FKBP prolyl isomerase 14)
- RND3 (Rho family GTPase 3)
- VAMP1 (vesicle associated membrane protein 1)
- PPIB (peptidylprolyl isomerase B)
- PDIA6 (protein disulfide isomerase family A member 6)
- UFM1 (ubiquitin fold modifier 1)
- SCGB2A1 (secretoglobin family 2A member 1)
- MAN1A1 (mannosidase alpha class 1A member 1)
- WIPI1 (WD repeat domain, phosphoinositide interacting 1)
- SDF2L1 (stromal cell derived factor 2 like 1)
- SCML1 (Scm polycomb group protein like 1)
- ASNS (asparagine synthetase (glutamine-hydrolyzing))
- 1060P11.3
- SLC33A1 (solute carrier family 33 member 1)
- MIS12 (MIS12 kinetochore complex component)
- G0S2 (G0/G1 switch 2)
- SSR1 (signal sequence receptor subunit 1)
- SAT1 (spermidine/spermine N1-acetyltransferase 1)
- SEC24D (SEC24 homolog D, COPII component)
- MCFD2 (multiple coagulation factor deficiency 2, ER cargo receptor complex subunit)
- GFPT1 (glutamine--fructose-6-phosphate transaminase 1)
- TMEM39A (transmembrane protein 39A)
- DNAJC3 (DnaJ heat shock protein family (Hsp40) member C3)
- ARMCX3 (armadillo repeat containing X-linked 3)
- SSR3 (signal sequence receptor subunit 3)
- NUCB2 (nucleobindin 2)
- SPCS3 (signal peptidase complex subunit 3)
- EDEM1 (ER degradation enhancing alpha-mannosidase like protein 1)
- PGM3 (phosphoglucomutase 3)
- SERPINB2 (serpin family B member 2)
- GLRX (glutaredoxin)
- ST6GALNAC5 (ST6 N-acetylgalactosaminide alpha-2,6-sialyltransferase 5)
- SLC7A11 (solute carrier family 7 member 11)
- MANF (mesencephalic astrocyte derived neurotrophic factor)
- FKBP11 (FKBP prolyl isomerase 11)
- SLC39A14 (solute carrier family 39 member 14)
- TGFBI (transforming growth factor beta induced)
- VIM (vimentin)
- BET1 (Bet1 golgi vesicular membrane trafficking protein)

Decreased expression (42):
- TUBB2A (tubulin beta 2A class IIa)
- HOXC6 (homeobox C6)
- AKR1C2 (aldo-keto reductase family 1 member C2)
- SEPTIN11 (septin 11)
- TUBB4B (tubulin beta 4B class IVb)
- ITPK1 (inositol-tetrakisphosphate 1-kinase)
- ANK3 (ankyrin 3)
- SFN (stratifin)
- GRSF1 (G-rich RNA sequence binding factor 1)
- AKR1B10 (aldo-keto reductase family 1 member B10)
- COL10A1 (collagen type X alpha 1 chain)
- ACTA2 (actin alpha 2, smooth muscle)
- PODXL (podocalyxin like)
- NQO1 (NAD(P)H quinone dehydrogenase 1)
- EGR3 (early growth response 3)
- SPINK1 (serine peptidase inhibitor Kazal type 1)
- CPE (carboxypeptidase E)
- APLP2 (amyloid beta precursor like protein 2)
- CCND1 (cyclin D1)
- DNAJA1 (DnaJ heat shock protein family (Hsp40) member A1)
- WWP1 (WW domain containing E3 ubiquitin protein ligase 1)
- HSPA8 (heat shock protein family A (Hsp70) member 8)
- AK4 (adenylate kinase 4)
- TSPAN3 (tetraspanin 3)
- APOD (apolipoprotein D)
- ADD3 (adducin 3)
- GPC3 (glypican 3)
- HSP90AA1 (heat shock protein 90 alpha family class A member 1)
- CEBPA (CCAAT enhancer binding protein alpha)
- PDGFA (platelet derived growth factor subunit A)
- IGFBP6 (insulin like growth factor binding protein 6)
- JADE2 (jade family PHD finger 2)
- HSPA1A (heat shock protein family A (Hsp70) member 1A)
- DHRS2 (dehydrogenase/reductase 2)
- B3GNT1
- LGALS3BP (galectin 3 binding protein)
- AKR1C1 (aldo-keto reductase family 1 member C1)
- CDKN2C (cyclin dependent kinase inhibitor 2C)
- TUBB3 (tubulin beta 3 class III)
- GAS1 (growth arrest specific 1)
- HACD2 (3-hydroxyacyl-CoA dehydratase 2)
- HSPH1 (heat shock protein family H (Hsp110) member 1)
